BRD-K76840893_-666_MCF7_24.0_h_10.0_um
Homo sapiens, Harmonizome dataset LINCS L1000 CMAP Signatures of Differentially Expressed Genes for Small Molecules

Set type: small molecule perturbation
Association: gene-small molecule associations by differential expression of gene following small molecule perturbation
Measurement: gene expression by L1000 assay

Increased expression (145):
1060P11.3, ANKRD10, APOD, APOLD1, AQP3, AREG, ARHGEF2, ARL4C, ASNS, ASPN, ATF3, ATF4, ATF6, BGN, BHLHE40, BHLHE41, BTG1, CBLB, CCN2, CCNL1, CD163, CD55, CDKN1A, CEACAM6, CHST1,
COL15A1, COL1A1, COMP, CPD, CREB3L2, CSGALNACT1, CTSK, CXCL8, CXCR4, DCLK1, DCN, DDIT3, DDIT4, DDR1, DEPP1, DHCR24, DNAJB9, DOCK9, DUSP1, DUSP4, DUSP5, DUSP6, EIF1, EPAS1, EPHX1,
EVI2A, FBLN1, FDFT1, FKBP11, FNDC3A, FNDC3B, FOSB, FTH1, GDF15, GLRX, GPNMB, GULP1, H2AC6, HES1, HMGCR, HMGCS1, HMOX1, HSPA13, HYOU1, IER3, IER5, IFI27, IFRD1, IL7R, INHBA,
INPP4B, INSIG1, JUN, JUNB, JUND, KCNJ2, KDM3A, KLF6, KRT14, KRT23, LDLR, MAFF, NFKBIA, NOTCH3, NR4A2, NUCB2, OSBPL10, PDE4B, PEG10, PERP, PLVAP, PNRC1, PPOX, PPP1R15A, PTN,
PTP4A1, RAP1GAP, RGCC, RGS1, RRAGD, SAT1, SCD, SCGB1D2, SCGB2A2, SCNN1A, SERINC5, SERPINF1, SFRP4, SGK1, SH3BP5, SLC16A6, SLC2A3, SLC38A2, SLC39A8, SLC3A2, SLC7A11, SNAI2, SOX9, SPRED2, SPRY1,
SQSTM1, SST, THBS2, TIPARP, TM4SF1, TNFAIP3, TNFAIP6, TPBG, TRIM2, TSC22D1, TSC22D3, TSKU, VAT1, VEGFA, WIPI1, XIST, ZFP36, ZFP36L2, ZMYND8, ZNF91

Decreased expression (80):
RPS4Y1, CD81, PBK, TMEM14A, PRC1, EXOSC4, TFAM, CCNA2, BCHE, TYMS, GINS2, DLGAP5, PGAM1, ZWINT, PCNA, MRPL12, SNRPD1, CEP55, NME4, PLAC8, CLU, DNAJC9, FANCI, CA12, UNG,
TSPAN4, SELENOW, CDC25A, CRYZ, CD151, SMC2, PPIF, MSH6, PRPF4, TPM1, DCK, CLIC3, ACOT7, SNRNP25, MYCBP, TRIP13, CDK1, MKI67, VRK1, TACC3, MCM5, MAD2L1, PCP4, HAT1, KIF20A,
DTL, MRPL20, UBE2C, POLR2L, MELK, MYBL2, GINS1, MCM2, NUDT1, TMPO, GSTM3, RFC5, STMN1, CENPA, RRM1, TSPYL5, POLE2, CXCL13, LIG1, BIRC5, MCM6, FEN1, MSRB1, TRAPPC3, ATF5,
CCNF, NUTF2, G3BP1, CSE1L, PCLAF
